Gene list: Baclofen-6.6 mg/kg in CMC-Rat-Heart-3d
Species: Rattus norvegicus
Database: Enrichr library DrugMatrix
Set type: genes differentially expressed in rat or human cells and tissues after a compound
Resource: https://ntp.niehs.nih.gov/drugmatrix/

Up-regulated or higher (304):
Hmgb2, Pmpca, Atf3, Rgs2, Slc4a1ap, Stard7, Ndufa5, Ehd4, Ndufb10, Timm13, Ppp3r1, Bzw2, Acadl, Dio1, Top1, Vps25, Tmem212, Coq3, Sephs1, Bri3, Micos10, Pgk1, Arl8b, Tspan12, Glod5,
Xirp1, Akt1, Bola1, Cdk19, Atp5f1a, Schip1, Ywhah, Acadm, Pabir1, Slc25a3, Id1, Mmp2, Bnip2, Rps19, Atp5pb, Kdelr1, Hltf, Eif3h, Ldha, Fbxw11, Tmed9, Poglut3, Smad5, Stmn1, Acta1,
Arhgap21, Ola1, Rbpms2, Sparcl1, Rpl29, Cisd3, Gclm, Wbp2, Banf1, Hmga2, Pdlim4, Fmc1, Cox6a2, Hadh, Ankrd10, Ak3, Hrc, RGD1561181, Inpp5a, Casq1, Rpl39, Ckap5, Ncoa1, Actn2, Cfl1,
Zfp142, Snrpel1, Mrps30, Stt3b, Ccnt2, Rps15, Foxa3, Hadhb, Mrpl53, Ldhal1, Cav1, Nlgn2, Tcea3, Tcp1, Anpep, Ier2, Nfe2l2, Klf4, Scn1b, Myadm, Fitm1, Sh3bgr, Hdac5, Eif5, Pitpnb,
Plpp7, Cox5a, Zfp36, Ndufa3, Jun, Cpt1b, Ldhb, Psmb7, Anxa5, Myh9, Col4a1, Hspe1, Polr2f, Igfbp5, Zfp36l1, Chchd3, Perp, Rack1, Msl1, Htra3, Ghdc, Dennd2b, Dusp11, Zfp189, C19h1orf198,
Plxnd1, Hand1, Cdkn1a, Tpd52l1, Pdlim1, Vdac2, Slc6a8, Hdac7, Atp5mc2, Hnrnpm, Tpt1, Clic2, Depp1, Nrep, Sec31a, Id3, LOC100910973, Sdcbp, Inhbe, Gstp1, Plcg1, Dusp5, Thap4, Hspb6, C1qbp,
Fat1, Mpst, Apobec1, Tgm2, Mmrn2, Rd3l, Psme2, Gfm1, Penk, Rpl10, Ckm, Tfrc, Col6a3, Ptcd3, Mif, Dusp8, Timm23, Cdk1, Brd2, Atp5po, Cops4, Mdh2, Fos, Wsb2, LOC685548,
Sparc, Cpt2, Cuta, Enc1, Junb, Rps6, Vps51, Lamtor2, Cxxc5, Eef2, Scn7a, Mybpc3, Bmp1, Atp5mf, Rnasek, Srsf5, Per1, Dlc1, Cycs, Psme1, Mdh1, Mavs, Btg2, Egr1, Rrad,
RGD1564906, Dennd5a, Lrpprc, Tmem65, Dsp, Gsta2, Cs, Phlda1, Txnip, Ramp2, Spop, Nexn, Dyrk2, Ppp2ca, Prc1, Rmi1, Arid2, Abra, Ehd2, Plat, Fem1b, Psmd2, Eif4a1, Ap2m1, Adamts1,
Pecr, Asxl1, Fth1, Nfib, Fgf9, Pcca, Psma4, Oxa1l, Ppp1r3c, Ndufs7, Scn4a, Serbp1, Clns1a, Ccdc141, Chkb, Abcb6, Srsf11, Bola3, Med1, Herpud1, Dynll1, Lamp1, Hrg, Jam2, Ndel1,
Vegfb, Fkbp1a, Rpl6, Ccl5, Plec, Phospho1, Hk1, Tagln2, Rps11, Golga7, Ctbp1, Acadvl, Ndrg4, Napg, Arf5, Mrpl42, Map4k2, Fam111a, Ndufb8, Hacd1, LOC100125365, Slu7, Nme2, Ankrd13c, Adprhl1,
Alas1, Vegfa, Dlat, Smim7, Myl3, Adora3, Plk2, Sik1, Tob2, Ptpa, Furin, Tgoln2, Gmpr, Slc38a2, Macroh2a1, Vdac3, Agrn, Shank3, Tnfsf12, Podxl, Commd10, Cryab, Acaa2, Dhrs7c, Tarbp2,
Cebpd, Popdc2, Cdipt, Mxd4

Down-regulated or lower (296):
Acsl1 Actr10 Adam15 Agl Ahdc1 Akr1a1 Alas2 Aldh6a1 Amfr Anapc11 Aoc3 Apoe Araf Arl1 Arl6ip5 Atp5f1c Atp5f1d Atp5mc1 Atp5mc3 Atp6v0b Atp6v1c1 Bach1 Bag3 Bcas2 Bckdhb
Bckdk Bloc1s2 Bsg Btbd1 Btf3 C17h6orf62-ps1 C18h18orf32 C20h6orf136 Ca14 Ca3 Calm3 Cav3 Cavin1 Cavin3 Cbr4 Ccdc80 Ccn3 Ccnd2 Cd36 Cd74 Cdc42 Cdc50a Cdc5l Cdkn2c Chpt1
Churc1 Ciapin1 Cisd1 Clu Cnn1 Coa5 Cops9 Cox10 Cox18 Cox7a2l Cox7b Cox8b Crat Csde1 Cstb Cul3 Dab2ip Dars1 Dcn Ddi2 Ddit4l Ddx27 Ddx6 Diaph1 Dkk3
Dnpep Doc2g Dstn Dus1l Dusp3 Dynlt3 Echs1 Eef1b2 Eef1g Eif2s2 Eif3g Eln Etfb Fabp4 Fads3 Fam120a Fgl2 Fhl1 Fhl2 Fitm2 Flna G3bp2 Gabarap Gda Gja1
Glul Gpc1 Gpcpd1 Gpx3 Grn Guk1 Habp4 Hbs1l Hhatl Hibadh Hmgb1 Hnrnpa1 Hspa5 Hspa8 Hspb8 Ibsp Idh3g Igfbp6 Ilk Immt Iqsec2 Isca1 Itgb1 Itm2c Ivd
Klf9 Lamtor1 Lgals1 Lmod2 LOC690109 Lsm14a Ltap1 Ltbp4 Lum Macrod1 Maf1 Mag Mat2b Mbd3 Mef2a Mgat3 Mgp Mgst1 Mlip Mmp14 Mrfap1 Mrpl28 Mrpl41 Mrpl43 Mrpl45
Mrps16 Mrps18a Mrps7 Msl3 Mtm1 Mtx2 Mylk3 Nap1l4 Napa Ndfip1 Ndufaf8 Ndufb11 Ndufb5 Ndufs2 Ndufs6 Ndufv2 Nedd4 Nop53 Nudt3 Nudt4 Optn Pacc1 Pdk1 Pdk4 Pdlim3
Pfdn5 Pgm2 Pgm5 Phb2 Phldb1 Pkig Pklr Plekhb2 Pln Plpp3 Pmp22 Pmvk Pnpla2 Pole4 Ppp1r12c Prph Psmb10 Psmb3 Psmd13 Psmd6 Psme4 Pth2r Ptp4a3 Ptpn11 Pts
Pttg1ip Puf60 Pyroxd2 Ran Rarres2 Rbis Rbpms Retsat Rgs5 Rhoa Rhot1 Rnf10 Rnf114 Rpl10a Rpl23 Rps17 Rps20 Rps3a Rps8 Rpsa Rraga RT1-Da Rufy1 S100a16 S100a4
Samm50 Sar1b Scoc Sdhb Sdhd Selenof Selenop Selenow Septin2 Serf2 Serping1 Sert1 Sf3b2 Sgcb Slc25a4 Slc4a3 Sln Snx5 Sorbs2 Spink8 St3gal6 Stat3 Sts Suclg1 Sugp2
Sulf2 Dst Sumo3 Sypl1 Tagln Timm17a Timp2 Tle5 Tmcc2 Tmed7 Tmem126a Tmem147 Tmem204 Tmem256 Tmem38a Tmod1 Tnni3 Tomm20 Tpm1 Trak2 Trap1 Trappc2 Tsc22d1 Tspan3 Ttn
Tubb4b Txlnb Ube2f Ube2g1 Ube2z Ubl3 Ucp1 Ugp2 Uqcrh Use1 Uso1 Usp5 Vmp1 Wdr1 Wdr83os Ybx1 Ybx3 Ywhag Zbtb7a Zfp330 Zfp638
